Set: CPC006 RMGI 6H-r406-10.0
Species: Homo sapiens
Database: Enrichr library LINCS L1000 Chem Pert
Set type: genes differentially expressed after treatment with a drug or compound
Resource: https://clue.io/

Up-regulated or higher (113):
- AAK1 (AP2 associated kinase 1)
- ABHD5 (abhydrolase domain containing 5, lysophosphatidic acid acyltransferase)
- ACOX3 (acyl-CoA oxidase 3, pristanoyl)
- ACSL5 (acyl-CoA synthetase long chain family member 5)
- ACTB (actin beta)
- ADGRE5 (adhesion G protein-coupled receptor E5)
- ADM (adrenomedullin)
- AGK (acylglycerol kinase)
- AGXT (alanine--glyoxylate aminotransferase)
- ALDOB (aldolase, fructose-bisphosphate B)
- ARIH1 (ariadne RBR E3 ubiquitin protein ligase 1)
- ARMH3 (armadillo like helical domain containing 3)
- ATP2B2 (ATPase plasma membrane Ca2+ transporting 2)
- ATP2C1 (ATPase secretory pathway Ca2+ transporting 1)
- B4GALT3 (beta-1,4-galactosyltransferase 3)
- BCL2 (BCL2 apoptosis regulator)
- BMAL1 (basic helix-loop-helix ARNT like 1)
- BMP10 (bone morphogenetic protein 10)
- BRIX1 (biogenesis of ribosomes BRX1)
- C1orf35 (chromosome 1 open reading frame 35)
- C6orf62 (chromosome 6 open reading frame 62)
- CACNB2 (calcium voltage-gated channel auxiliary subunit beta 2)
- CAST (calpastatin)
- CCDC144A (coiled-coil domain containing 144A)
- CCDC25 (coiled-coil domain containing 25)
- CCND3 (cyclin D3)
- CD7 (CD7 molecule)
- CD8B (CD8 subunit beta)
- CDC42SE1 (CDC42 small effector 1)
- CDC45 (cell division cycle 45)
- CDO1 (cysteine dioxygenase type 1)
- CEP135 (centrosomal protein 135)
- CFAP68 (cilia and flagella associated protein 68)
- CHD3 (chromodomain helicase DNA binding protein 3)
- CLDN15 (claudin 15)
- CLDN18 (claudin 18)
- CLEC4A (C-type lectin domain family 4 member A)
- CLN8 (CLN8 transmembrane ER and ERGIC protein)
- CMPK1 (cytidine/uridine monophosphate kinase 1)
- COPS8 (COP9 signalosome subunit 8)
- CPN2 (carboxypeptidase N subunit 2)
- CPNE3 (copine 3)
- CPS1 (carbamoyl-phosphate synthase 1)
- CRTC3 (CREB regulated transcription coactivator 3)
- CRY2 (cryptochrome circadian regulator 2)
- CUL4B (cullin 4B)
- CXCR3 (C-X-C motif chemokine receptor 3)
- CYB5B (cytochrome b5 type B)
- CYP51A1 (cytochrome P450 family 51 subfamily A member 1)
- CYTH1 (cytohesin 1)
- DAXX (death domain associated protein)
- DBP (D-box binding PAR bZIP transcription factor)
- DENR (density regulated re-initiation and release factor)
- DERA (deoxyribose-phosphate aldolase)
- DHRS12 (dehydrogenase/reductase 12)
- DIO1 (iodothyronine deiodinase 1)
- DMAC2 (distal membrane arm assembly component 2)
- DMWD (DM1 locus, WD repeat containing)
- DNAH3 (dynein axonemal heavy chain 3)
- DNTTIP2 (deoxynucleotidyltransferase terminal interacting protein 2)
- DRD1 (dopamine receptor D1)
- DSC2 (desmocollin 2)
- EBP (EBP cholestenol delta-isomerase)
- EEF1D (eukaryotic translation elongation factor 1 delta)
- EIF4B (eukaryotic translation initiation factor 4B)
- ELK4 (ETS transcription factor ELK4)
- EPHX2 (epoxide hydrolase 2)
- EPOR (erythropoietin receptor)
- ETF1 (eukaryotic translation termination factor 1)
- EYA2 (EYA transcriptional coactivator and phosphatase 2)
- EZH1 (enhancer of zeste 1 polycomb repressive complex 2 subunit)
- FAM163A (family with sequence similarity 163 member A)
- FAM182B (family with sequence similarity 182 member B)
- FAM184A (family with sequence similarity 184 member A)
- FBXL12 (F-box and leucine rich repeat protein 12)
- FGF21 (fibroblast growth factor 21)
- FUBP1 (far upstream element binding protein 1)
- GAPDH (glyceraldehyde-3-phosphate dehydrogenase)
- GCAT (glycine C-acetyltransferase)
- GHITM (growth hormone inducible transmembrane protein)
- GLRX (glutaredoxin)
- GNAI3 (G protein subunit alpha i3)
- H1-10 (H1.10 linker histone)
- IDH2 (isocitrate dehydrogenase (NADP(+)) 2)
- IER3 (immediate early response 3)
- IFI44L (interferon induced protein 44 like)
- ITCH (itchy E3 ubiquitin protein ligase)
- ITGB4 (integrin subunit beta 4)
- KCNK10 (potassium two pore domain channel subfamily K member 10)
- KIF20A (kinesin family member 20A)
- LHCGR (luteinizing hormone/choriogonadotropin receptor)
- LOXL1 (lysyl oxidase like 1)
- LRPAP1 (LDL receptor related protein associated protein 1)
- NPHP4 (nephrocystin 4)
- OXA1L (OXA1L mitochondrial inner membrane insertase)
- OXCT1 (3-oxoacid CoA-transferase 1)
- PAX8 (paired box 8)
- PIK3R3 (phosphoinositide-3-kinase regulatory subunit 3)
- PKP3 (plakophilin 3)
- PLS1 (plastin 1)
- PLXND1 (plexin D1)
- POLD4 (DNA polymerase delta 4, accessory subunit)
- PRPH (peripherin)
- PSME3IP1 (proteasome activator subunit 3 interacting protein 1)
- PWP1 (PWP1 homolog, endonuclein)
- RAB31 (RAB31, member RAS oncogene family)
- SPACA9 (sperm acrosome associated 9)
- SPR (sepiapterin reductase)
- STX1A (syntaxin 1A)
- TRAK2 (trafficking kinesin protein 2)
- TRIM13 (tripartite motif containing 13)
- TSPAN6 (tetraspanin 6)
- XK (X-linked Kx blood group antigen, Kell and VPS13A binding protein)

Down-regulated or lower (109):
- ACTL7A (actin like 7A)
- ADAM23 (ADAM metallopeptidase domain 23)
- ADCK2 (aarF domain containing kinase 2)
- AKIRIN2-AS1
- AKR1A1 (aldo-keto reductase family 1 member A1)
- ALDH3A2 (aldehyde dehydrogenase 3 family member A2)
- ALOX5AP (arachidonate 5-lipoxygenase activating protein)
- ANKRA2 (ankyrin repeat family A member 2)
- AP3S2 (adaptor related protein complex 3 subunit sigma 2)
- AQP1 (aquaporin 1 (Colton blood group))
- ARHGAP26 (Rho GTPase activating protein 26)
- ARHGAP35 (Rho GTPase activating protein 35)
- ARSD (arylsulfatase D)
- ASAP3 (ArfGAP with SH3 domain, ankyrin repeat and PH domain 3)
- ASMTL (acetylserotonin O-methyltransferase like)
- ASMTL-AS1 (ASMTL antisense RNA 1)
- ATP6V0A1 (ATPase H+ transporting V0 subunit a1)
- ATP8B2 (ATPase phospholipid transporting 8B2)
- ATXN10 (ataxin 10)
- BAHCC1 (BAH domain and coiled-coil containing 1)
- BCR (BCR activator of RhoGEF and GTPase)
- BMP3 (bone morphogenetic protein 3)
- BMP8A (bone morphogenetic protein 8a)
- CA4 (carbonic anhydrase 4)
- CALU (calumenin)
- CAPG (capping actin protein, gelsolin like)
- CCL18 (C-C motif chemokine ligand 18)
- CD40 (CD40 molecule)
- CDX1 (caudal type homeobox 1)
- CEP104 (centrosomal protein 104)
- CEP85 (centrosomal protein 85)
- CLDN7 (claudin 7)
- CLEC7A (C-type lectin domain containing 7A)
- COIL (coilin)
- CREB1 (cAMP responsive element binding protein 1)
- CTBP2 (C-terminal binding protein 2)
- CTRB2 (chymotrypsinogen B2)
- CUL9 (cullin 9)
- DIP2C (DIP2 acetate--CoA ligase C (putative))
- DR1 (down-regulator of transcription 1)
- DVL2 (dishevelled segment polarity protein 2)
- DYSF (dysferlin)
- EMC7 (ER membrane protein complex subunit 7)
- ENDOU (endonuclease, poly(U) specific)
- EPS8 (EGFR pathway substrate 8, signaling adaptor)
- FAM149A (family with sequence similarity 149 member A)
- FAM149B1 (family with sequence similarity 149 member B1)
- FAM234B (family with sequence similarity 234 member B)
- GM2A (ganglioside GM2 activator)
- GNA11 (G protein subunit alpha 11)
- GOLPH3 (golgi phosphoprotein 3)
- GYG2 (glycogenin 2)
- HDAC6 (histone deacetylase 6)
- HLA-DMA (major histocompatibility complex, class II, DM alpha)
- HOMER2 (homer scaffold protein 2)
- IFNGR1 (interferon gamma receptor 1)
- IGFBP6 (insulin like growth factor binding protein 6)
- IL11RA (interleukin 11 receptor subunit alpha)
- ISYNA1 (inositol-3-phosphate synthase 1)
- ITGB3 (integrin subunit beta 3)
- JPT2 (Jupiter microtubule associated homolog 2)
- KAT7 (lysine acetyltransferase 7)
- KCNJ12 (potassium inwardly rectifying channel subfamily J member 12)
- KCNQ1DN (KCNQ1 downstream neighbor)
- KDM4A (lysine demethylase 4A)
- KHDRBS3 (KH RNA binding domain containing, signal transduction associated 3)
- LAMA3 (laminin subunit alpha 3)
- LAMP2 (lysosome associated membrane protein 2)
- LCN2 (lipocalin 2)
- LGR4 (leucine rich repeat containing G protein-coupled receptor 4)
- LINC01565 (long independently transcribed non-coding RNA 1565)
- LOC100287483
- LOC644450
- MLLT10 (MLLT10 histone lysine methyltransferase DOT1L cofactor)
- MRPL19 (mitochondrial ribosomal protein L19)
- NPAS2 (neuronal PAS domain protein 2)
- NPBWR2 (neuropeptides B and W receptor 2)
- NPR1 (natriuretic peptide receptor 1)
- NPR2 (natriuretic peptide receptor 2)
- NR2F6 (nuclear receptor subfamily 2 group F member 6)
- NRF1 (nuclear respiratory factor 1)
- NRG1 (neuregulin 1)
- NRIP3 (nuclear receptor interacting protein 3)
- PCLAF (PCNA clamp associated factor)
- PEX1 (peroxisomal biogenesis factor 1)
- PHKB (phosphorylase kinase regulatory subunit beta)
- PMP22 (peripheral myelin protein 22)
- PMPCA (peptidase, mitochondrial processing subunit alpha)
- PNLIPRP2 (pancreatic lipase related protein 2 (gene/pseudogene))
- PPP6R1 (protein phosphatase 6 regulatory subunit 1)
- PRY (PTPN13 like Y-linked)
- RABGAP1 (RAB GTPase activating protein 1)
- RARB (retinoic acid receptor beta)
- RFC5 (replication factor C subunit 5)
- SERPINA6 (serpin family A member 6)
- SH3BP5 (SH3 domain binding protein 5)
- SIGLEC8 (sialic acid binding Ig like lectin 8)
- SMNDC1 (survival motor neuron domain containing 1)
- SPEN (spen family transcriptional repressor)
- SPICE1 (spindle and centriole associated protein 1)
- ST3GAL6 (ST3 beta-galactoside alpha-2,3-sialyltransferase 6)
- TMEM161A (transmembrane protein 161A)
- TNFRSF11A (TNF receptor superfamily member 11a)
- TRMT13 (tRNA methyltransferase 13)
- WFDC8 (WAP four-disulfide core domain 8)
- ZNF407 (zinc finger protein 407)
- ZSCAN5A (zinc finger and SCAN domain containing 5A)
- ZSWIM1 (zinc finger SWIM-type containing 1)
- ZWILCH (zwilch kinetochore protein)
